Organism: Homo sapiens
Source: Harmonizome dataset LINCS L1000 CMAP CRISPR Knockout Consensus Signatures
Set type: gene perturbation
Association: gene-gene associations by differential expression of gene A following perturbation of gene B
Measurement: gene expression by L1000 assay

Increased expression (250):
MX1, IFI44L, PEG10, COL4A5, XIC, ISG15, CXCL11, IFIT1, STK10, KRT14, CXCL10, NAV2, PBX3, BST2, PGGHG, UBR4, GBP1, CCN2, MEIS2, HERC6, COL4A6, AZGP1, GAB2, STK26, FBN2,
SYNM, IFI44, USP47, SEMA3C, HSPB1, RIGI, ACADVL, CALML5, PDZD2, LGR4, STUB1, RNF167, PMM2, SVIL, ADAR, MLXIP, NBPF10, MMP2, PXDN, SIK1, MYOF, SNX7, UCP2, EXT1, EPB41L3,
MACF1, HSPB8, BCHE, COL9A2, IFIH1, NXN, TNFRSF10B, USP9X, KRT7, SLC38A1, RRBP1, CUX1, OPTN, RPL10, IFITM1, SLIT2, PARP12, PRKD2, JAK1, DDX60, IRAK1, AMOTL2, PRPF8, PAFAH1B1, NINL,
FXYD5, OAS3, TACC2, TGM2, HERC1, WWTR1, BRD4, PSMD2, BMP2, IRF9, SHTN1, USP18, CRABP2, ABCC10, LYPD1, HERC5, SERPINB8, ITSN2, ANXA3, SRC, FOSB, FZD2, COL16A1, TXLNA, NCOR1,
SFRP1, FIS1, ARMCX2, SCGB2A1, KLK5, ANKRD11, DNAJB2, RSAD2, FILIP1L, TFAP2C, WASHC4, VLDLR, TRIB3, CXCL9, SIX1, MAP7, MARCHF6, LCN2, ADGRL2, NR4A1, C1QA, SDHAP1, EPS8L2, WWC3, MPDZ,
IFITM3, XAF1, MICAL1, TNS3, LPIN1, AURKB, HOMER3, SNHG14, MLLT3, MATN2, AKAP9, TNFAIP3, RFTN1, KLF6, CHD9, SIRT3, NR3C1, VPS72, SDHA, NBEA, TNFRSF21, FNBP1, KLC1, CLIP2, TRIO,
LIMCH1, GLS, STAT3, IFRD1, LDOC1, PIEZO1, CTSK, MAGEA4, VEGFA, STON1, TTC39A, PRUNE2, HSPA4L, AOPEP, FLII, ARAP1, NPC1, OAS1, MYO6, DYNC1H1, SPG7, TCIRG1, NEFH, GTPBP2, CDC34,
ALAS1, CAPRIN2, KCNK3, SYNE3, FAM50A, ABL1, MCM7, ISLR, MVP, SCUBE2, KANK2, MCM2, CDKN1A, EIF4G3, HLA-DQA1, IFITM2, SPRY4, ENTPD4, SPART, IGF2R, TXNRD1, IFI35, SRSF11, LONP1, DEGS1,
CHD7, HYOU1, EIF4H, PDGFRA, ZFAND5, LGALS1, AKR1B1, PLOD3, CNPY3, RAB8A, PIK3CD, SRGAP3, KTN1, ZEB1, GPX3, PROCR, DUSP4, HMOX1, ZC3HAV1, IL32, LGALS3BP, PALMD, PTP4A3, TTN, ARMCX1,
LAPTM4B, TNNC2, CHST11, INPPL1, ZMYND8, COL4A3, WIPI1, TAPBP, ICE1, GNG11, APH1A, SPAG1, WIPF1, PITRM1, P3H2, CUL7, PLCB4, NUMA1, IL13RA2, RIC8A, TRRAP, ESYT1, PIEZO2, EDNRA, PIP

Decreased expression (250):
LSM5, FABP5, SSBP2, KRT19, SPINK1, COPS7A, RPA3, AK4, CSTA, NRN1, FGFR3, S100A9, EPS8, RPS5, LGALS4, TSPAN8, GSTO1, CA2, CYB5A, COXFA4, NDUFB5, DAXX, LYZ, ADH5, EAPP,
PTGS2, SERPINA1, FAM162A, ATP6V1D, MS4A1, TM4SF4, CASP2, TFPI, SERPINE2, HBB, ADIRF, NPY1R, SKIC8, TFF3, RPS26, CEACAM6, GPX2, TCN1, COX7B, AREG, ATP5PD, SAT1, RSL24D1, EAF2, HEPH,
TNFAIP6, HSD17B2, CAMK2N1, GLUL, GTF2H5, NDUFS4, FKBP1B, COX7A2, LSM3, GMDS, C4BPA, TSPAN7, DCXR, MT1X, LY86, DCK, SPRR3, FABP1, TIMM8B, DMAC2L, TMT1A, CNIH1, SKAP2, CARMIL1, SELENOP,
SLC4A4, SLC6A8, RAMP1, ADO, CD36, IGFBP5, S100A8, EIF1AY, TXN, PITX3, RPL36, NDN, NRGN, SLC15A2, CEACAM5, S100P, NTS, SELENOF, COMMD10, SSBP1, SKP1, RNASE2, FST, NUDT11, LTF,
MRPS33, HSBP1, MED28, MPHOSPH6, CXCL12, AKAP7, POLE2, SLIRP, KRT13, UBE2E1, RPS17, MT1G, CXADR, ACYP2, BMP4, CTSE, PSMA6, SMAGP, PFDN4, DNAJA3, FXYD3, ELOB, PEX2, PPA1, THOC7,
ARPC3, DKK1, PLEKHF2, UFD1, MAB21L2, BCL2A1, NDUFB6, RPL26L1, VSNL1, PI3, SOX9, SNRPG, C1D, COPS4, C1orf174, MAL, ZNHIT3, TSPO, BEX1, GLUD2, HK2, NMU, C1orf54, SNRPD3, CLC,
PPIH, CRIP2, BTK, MRPL40, TSPAN1, DMBT1, SRPRB, LAMTOR3, CR2, PBLD, APOM, TPRKB, F3, MT1F, FDX1, HERPUD1, MAFB, FGG, POLR2G, ZBTB18, CGRRF1, GREM1, COMMD8, STEAP1, CTNNB1,
PRR15L, TBL1XR1, CHN2, ITM2A, NDUFB1, RWDD2B, JCHAIN, SLC35A5, AHSG, GRB7, PHLDA1, HILPDA, SERPINB5, SELENBP1, PFDN5, TBPL1, TBCA, CAPZA2, SAR1B, MPC1, PPP2R3C, TSPAN6, TXNL1, NDUFAB1, THY1,
CXCL14, RWDD1, TTR, SAP30, PRODH, LYPLA1, CRELD2, APOB, RNASE6, ANXA5, ESD, MARCKSL1, AGT, CHEK2, TMEM158, VCAM1, FMO5, CNR1, IGFBP2, HLA-DOB, SNRPD2, TM2D3, ENO2, PLGRKT, KRT8,
TPSAB1, ATF1, ATP5MG, SYT1, HDDC2, MAD2L1, MRPL48, TMEM59, IL1RN, DSG3, REG1A, RPS27L, MAOA, THAP1, CDK1, UGT2B28, GJA1, APOH, NXT2, BTF3P11, NGRN, MCTS1, DNAJC15, SFTPC, CYB5R4

Set: DNAJC5B
DnaJ (Hsp40) homolog, subfamily C, member 5 beta.  (NCBI Entrez Gene Database, 85479)
Link: https://ncbi.nlm.nih.gov/gene/85479
